Set: Up-regulated Insoluble Proteins In Hippocampus Of 12 Wk R6/2 Mice PXD004973
Species: Mus musculus
Database: Enrichr library HDSigDB Mouse 2021
Set type: gene signatures collected for Huntington's disease research
Resource: https://www.hdinhd.org/

Genes (104):
- Aco2 (aconitase 2, mitochondrial)
- Adcy9 (adenylate cyclase 9)
- Agap2 (ArfGAP with GTPase domain, ankyrin repeat and PH domain 2)
- Alb (albumin)
- Ap1m1 (adaptor-related protein complex AP-1, mu subunit 1)
- Ap1m2 (adaptor protein complex AP-1, mu 2 subunit)
- Ap2s1 (adaptor-related protein complex 2, sigma 1 subunit)
- Apex1 (apurinic/apyrimidinic endonuclease 1)
- Api5 (apoptosis inhibitor 5)
- Arglu1 (arginine and glutamate rich 1)
- Arhgap44 (Rho GTPase activating protein 44)
- Arvcf (armadillo repeat gene deleted in velocardiofacial syndrome)
- Atp1a3 (ATPase, Na+/K+ transporting, alpha 3 polypeptide)
- Atp1b1 (ATPase, Na+/K+ transporting, beta 1 polypeptide)
- Atp4a (ATPase, H+/K+ exchanging, gastric, alpha polypeptide)
- Atp6v1a (ATPase, H+ transporting, lysosomal V1 subunit A)
- Atp6v1b2 (ATPase, H+ transporting, lysosomal V1 subunit B2)
- Basp1 (brain abundant, membrane attached signal protein 1)
- Begain (brain-enriched guanylate kinase-associated)
- Brsk1 (BR serine/threonine kinase 1)
- Cacng8 (calcium channel, voltage-dependent, gamma subunit 8)
- Camsap3 (calmodulin regulated spectrin-associated protein family, member 3)
- Cct4 (chaperonin containing TCP1 subunit 4)
- Cenpv (centromere protein V)
- Chd2 (chromodomain helicase DNA binding protein 2)
- Cit (citron)
- Cltc (clathrin heavy chain)
- Dact3 (dishevelled-binding antagonist of beta-catenin 3)
- Des (desmin)
- Dnm1 (dynamin 1)
- Eef1d (eukaryotic translation elongation factor 1 delta)
- Eef2 (eukaryotic translation elongation factor 2)
- Eif4g1 (eukaryotic translation initiation factor 4, gamma 1)
- Eif4g3 (eukaryotic translation initiation factor 4 gamma, 3)
- Erc2 (ELKS/RAB6-interacting/CAST family member 2)
- Gapvd1 (GTPase activating protein and VPS9 domains 1)
- Gnl1 (guanine nucleotide binding protein-like 1)
- Gpd1 (glycerol-3-phosphate dehydrogenase 1 (soluble))
- Gprasp1 (G protein-coupled receptor associated sorting protein 1)
- Herc2 (HECT and RLD domain containing E3 ubiquitin protein ligase 2)
- Hspa8 (heat shock protein family A (Hsp70) member 8)
- Inpp5j (inositol polyphosphate 5-phosphatase J)
- Kif3b (kinesin family member 3B)
- Kifc3 (kinesin family member C3)
- Lama2 (laminin, alpha 2)
- Lamb2 (laminin, beta 2)
- Macf1 (microtubule-actin crosslinking factor 1)
- Map2k4 (mitogen-activated protein kinase kinase 4)
- Map6 (microtubule-associated protein 6)
- Map7d2 (MAP7 domain containing 2)
- Mars1 (methionine-tRNA synthetase 1)
- Mdh1 (malate dehydrogenase 1, NAD (soluble))
- Mdh2 (malate dehydrogenase 2, NAD (mitochondrial))
- Mtch1 (mitochondrial carrier 1)
- Mx2 (MX dynamin-like GTPase 2)
- Npm1 (nucleophosmin 1)
- Nsf (N-ethylmaleimide sensitive fusion protein)
- Numa1 (nuclear mitotic apparatus protein 1)
- Opa1 (OPA1, mitochondrial dynamin like GTPase)
- Osbp (oxysterol binding protein)
- Pabpc1 (poly(A) binding protein, cytoplasmic 1)
- Pabpc1l (poly(A) binding protein, cytoplasmic 1-like)
- Pabpc5 (poly(A) binding protein, cytoplasmic 5)
- Pgk1 (phosphoglycerate kinase 1)
- Pgk2 (phosphoglycerate kinase 2)
- Phip (pleckstrin homology domain interacting protein)
- Ppp3ca (protein phosphatase 3, catalytic subunit, alpha isoform)
- Prrc2a (proline-rich coiled-coil 2A)
- Pygb (brain glycogen phosphorylase)
- Rac1 (Rac family small GTPase 1)
- Rock2 (Rho-associated coiled-coil containing protein kinase 2)
- Rpl10a (ribosomal protein L10A)
- Rpl23a (ribosomal protein L23A)
- Rpl26 (ribosomal protein L26)
- Rpl5 (ribosomal protein L5)
- Rps14 (ribosomal protein S14)
- Rps18 (ribosomal protein S18)
- Rps27a (ribosomal protein S27A)
- Rps3 (ribosomal protein S3)
- Scamp1 (secretory carrier membrane protein 1)
- Septin2 (septin 2)
- Shank3 (SH3 and multiple ankyrin repeat domains 3)
- Slc4a4 (solute carrier family 4 (anion exchanger), member 4)
- Smarcc2 (SWI/SNF related BAF chromatin remodeling complex subunit C2)
- Snrpd2 (small nuclear ribonucleoprotein D2)
- Speg (SPEG complex locus)
- Sptbn4 (spectrin beta, non-erythrocytic 4)
- Srcin1 (SRC kinase signaling inhibitor 1)
- Srgap3 (SLIT-ROBO Rho GTPase activating protein 3)
- Stum (mechanosensory transduction mediator)
- Syp (synaptophysin)
- Tanc1 (tetratricopeptide repeat, ankyrin repeat and coiled-coil containing 1)
- Taok1 (TAO kinase 1)
- Taok3 (TAO kinase 3)
- Tln2 (talin 2)
- Tlr8 (toll-like receptor 8)
- Tra2a (transformer 2 alpha)
- Uba52 (ubiquitin A-52 residue ribosomal protein fusion product 1)
- Ubb (ubiquitin B)
- Ubc (ubiquitin C)
- Vdac3 (voltage-dependent anion channel 3)
- Vim (vimentin)
- Vps26b (VPS26 retromer complex component B)
- Wdr7 (WD repeat domain 7)
